Set: Rucaparib (phosphate)_SW1417
Species: Homo sapiens
Database: Harmonizome dataset Tahoe Therapeutics Tahoe 100M Perturbation Atlas
Description: Rucaparib (phosphate) perturbation in SW1417 cell line (Tahoe Therapeutics)
Set type: drug perturbation
Association: gene-drug perturbation associations by differential expression of gene following drug perturbation
Measurement: gene expression by RNA-seq

Increased expression (100):
- FTH1 (ferritin heavy chain 1)
- RPS6 (ribosomal protein S6)
- HLA-A (major histocompatibility complex, class I, A)
- RPL35A (ribosomal protein L35a)
- PABPC1 (poly(A) binding protein cytoplasmic 1)
- PPDPF (pancreatic progenitor cell differentiation and proliferation factor)
- RPS3 (ribosomal protein S3)
- RPL37A (ribosomal protein L37a)
- SEMA3B (semaphorin 3B)
- RPL28 (ribosomal protein L28)
- RPLP2 (ribosomal protein lateral stalk subunit P2)
- RPS8 (ribosomal protein S8)
- RPL13A (ribosomal protein L13a)
- BHLHE40 (basic helix-loop-helix family member e40)
- RPS12 (ribosomal protein S12)
- RPL18 (ribosomal protein L18)
- RPL36 (ribosomal protein L36)
- RPS19 (ribosomal protein S19)
- RPL12 (ribosomal protein L12)
- GSTP1 (glutathione S-transferase pi 1)
- PSMA7 (proteasome 20S subunit alpha 7)
- EIF4G2 (eukaryotic translation initiation factor 4 gamma 2)
- TMSB4X (thymosin beta 4 X-linked)
- PTMA (prothymosin alpha)
- USP3 (ubiquitin specific peptidase 3)
- FTL (ferritin light chain)
- RPL8 (ribosomal protein L8)
- RPS13 (ribosomal protein S13)
- SLC2A1 (solute carrier family 2 member 1)
- NAMPT (nicotinamide phosphoribosyltransferase)
- RPS2 (ribosomal protein S2)
- RPS21 (ribosomal protein S21)
- ACTG1 (actin gamma 1)
- RPL19 (ribosomal protein L19)
- FOSL1 (FOS like 1, AP-1 transcription factor subunit)
- ATP5F1E (ATP synthase F1 subunit epsilon)
- RPL38 (ribosomal protein L38)
- DDIT4 (DNA damage inducible transcript 4)
- RPL35 (ribosomal protein L35)
- RPL30 (ribosomal protein L30)
- RPS29 (ribosomal protein S29)
- RPS14 (ribosomal protein S14)
- UBA6 (ubiquitin like modifier activating enzyme 6)
- LMTK2 (lemur tail kinase 2)
- ANXA2 (annexin A2)
- RPL26 (ribosomal protein L26)
- CST3 (cystatin C)
- ERO1A (endoplasmic reticulum oxidoreductase 1 alpha)
- RACK1 (receptor for activated C kinase 1)
- RPL37 (ribosomal protein L37)
- NAP1L4 (nucleosome assembly protein 1 like 4)
- SF3B1 (splicing factor 3b subunit 1)
- CNNM4 (cyclin and CBS domain divalent metal cation transport mediator 4)
- RAD23B (RAD23 nucleotide excision repair protein B)
- KMT2E (lysine methyltransferase 2E (inactive))
- KDELR1 (KDEL endoplasmic reticulum protein retention receptor 1)
- HNRNPA2B1 (heterogeneous nuclear ribonucleoprotein A2/B1)
- RPL17-C18orf32 (RPL17-C18orf32 readthrough)
- ELF3 (E74 like ETS transcription factor 3)
- RPL5 (ribosomal protein L5)
- PFN1 (profilin 1)
- RPS16 (ribosomal protein S16)
- H1-0 (H1.0 linker histone)
- GOLGA4 (golgin A4)
- MAP1LC3B (microtubule associated protein 1 light chain 3 beta)
- RPL34 (ribosomal protein L34)
- SF3A1 (splicing factor 3a subunit 1)
- MXD1 (MAX dimerization protein 1)
- ROMO1 (reactive oxygen species modulator 1)
- B2M (beta-2-microglobulin)
- RPS10 (ribosomal protein S10)
- H2AC6 (H2A clustered histone 6)
- UBE2C (ubiquitin conjugating enzyme E2 C)
- RPS11 (ribosomal protein S11)
- RPL7A (ribosomal protein L7a)
- PTPN12 (protein tyrosine phosphatase non-receptor type 12)
- ZNF292 (zinc finger protein 292)
- SQSTM1 (sequestosome 1)
- RIOK3 (RIO kinase 3)
- RPS15 (ribosomal protein S15)
- NDRG1 (N-myc downstream regulated 1)
- RPS25 (ribosomal protein S25)
- RPL27 (ribosomal protein L27)
- RPL11 (ribosomal protein L11)
- RPS27 (ribosomal protein S27)
- RPS23 (ribosomal protein S23)
- HMGB1 (high mobility group box 1)
- RPL27A (ribosomal protein L27a)
- CLIC1 (CLIC family member 1)
- HSPA8 (heat shock protein family A (Hsp70) member 8)
- NME2 (NME/NM23 nucleoside diphosphate kinase 2)
- S100A9 (S100 calcium binding protein A9)
- SLC25A5 (solute carrier family 25 member 5)
- GPX4 (glutathione peroxidase 4)
- UBE2B (ubiquitin conjugating enzyme E2 B)
- CLDN4 (claudin 4)
- EIF1 (eukaryotic translation initiation factor 1)
- TMED9 (transmembrane p24 trafficking protein 9)
- YBX1 (Y-box binding protein 1)
- COX6C (cytochrome c oxidase subunit 6C)

Decreased expression (100):
TMSB10, UBC, NCEH1, BCL2L1, YWHAZ, MACC1, PTPRN2, EZR, VCL, MAML2, ZMYND8, AGAP1, CALM2, MYO1E, ROCK2, CTNND1, NFAT5, NEBL, IMMP2L, CTNNA1, CDC42BPA, AHNAK, SMURF2, ZBTB20, STAT1,
SLC20A2, PLSCR1, ETV6, PCLO, ZNFX1, TNFRSF21, SYNE2, LOC102724023, PARP14, PCBP2, ARFGEF2, SP100, SCD, LDHA, EXOC4, USP34, GOLGB1, JMJD1C, EIF2AK2, OSBPL10, RIGI, PERP, MYOF, RBM39, VMP1,
PATJ, ZSWIM6, TPM4, OXSR1, LRPPRC, SLC12A2, SMYD3, RNF213, RALY, CTBP2, ZC3HAV1, EHBP1, CSNK1A1, MX2, HSPA9, IFIH1, FNDC3B, ZBTB38, PKM, JUN, GMDS, DLG1, PTPRK, ARIH1, MED13L,
DIAPH1, ASAP1, NSMCE2, EGR1, PCSK5, YAP1, TOP1, USP9X, PRELID2, IPO7, VTI1A, ADNP, BPTF, NR6A1, CTNNA2, CD55, SERINC3, CEMIP, CUX1, ARHGAP26, ANKHD1, HNRNPU, TJP1, EXT1, NF1
